BRD-K36045097
Homo sapiens, Harmonizome dataset LINCS L1000 CMAP Chemical Perturbation Consensus Signatures

Set type: small molecule perturbation
Association: gene-small molecule associations by differential expression of gene following small molecule perturbation
Measurement: gene expression by L1000 assay

Increased expression (3):
ASPA, WDTC1, SYNGR3

Decreased expression (11):
SPRED2, ROM1, GNG11, TGFBR2, CPNE1, NR2F1, PHB1, CRACDL, AIRE, ZDHHC6, USP39
